# 14d NIM

Organism: Rattus norvegicus
Source: Enrichr library TG GATES 2020
Set type: genes differentially expressed in rat or human cells and tissues after a compound
Resource: https://toxico.nibiohn.go.jp/english/

Genes (104):
Cd83 Lancl1 Nfkbia Nox4 Anxa7 LOC102554026 Mfap3 Gstm4 Nqo1 Spink1 Tob2 Paqr7 Pard3 Cimap1b Ugt2b1 Coq10a Agtrap Rbp1 Irf2bp2 Crem Rbm26 Zfp618 Ccr5 Procr Frzb
Fmo5 Rab10 Ccnd1 Aldh1a1 Slc34a2 NUDT10 Wfdc21 Cyp17a1 Tpsb2 Cxcl12 Vamp5 Abcc9 Ca2 Abhd2 Trib3 Fbxo33 Gsta3 LOC102550606 Lox Rtf1 Cldn10 Plekha3 Vgll4 Adgrg2 Me1
Rnf144a Inhba Pdpk1 Pim3 Msh3 Ephx1 Crybg2 Stac3 Ap1s2 L3mbtl3 Plin2 Galnt2 Srek1ip1 Rb1 Ero1a Tppp Praf2 Rab30 Znrf3 Rdx Aldh1l1 Nim1k Rgs3 Spin2b Ratnp-3b
Angptl4 Akr7a3 Mgst2 Onecut1 Ehbp1 Ccdc25 Ccdc66 Apol9a Ca1 Plekhb1 Rasgef1b Usf2 Cd38 Tm7sf2 Ugt2b34l1 Igfbp2 Mettl2a Aldh1a7 Sesn2 Srsf1 Pcolce Phldb2 Gstm3 Zfp68 Dab1
Extl1 Sri Wfdc1 Popdc2
